Gene set: AD-55-HH69_10uM
Species: Homo sapiens
Database: Harmonizome dataset NIBR DRUG-seq U2OS MoA Box Gene Expression Profiles
Description: Dose=10uM, 1,2-Ethanedione, 1,2-bis(2-chlorophenyl)-, Carboxylesterase Inhibitors targeting CES1, CES2, CES3, CES1P1, CES5A (Novartis, 89076)
Link: https://pubchem.ncbi.nlm.nih.gov/compound/89076
Set type: drug perturbation
Association: gene-drug perturbation associations by differential expression of gene following drug perturbation
Measurement: gene expression by RNA-seq

Increased expression (1):
- RPS14 (ribosomal protein S14)

Decreased expression (1):
- PPP1R26 (protein phosphatase 1 regulatory subunit 26)
